Set: BRD-K98714523_-666_MCF7_6.0_h_10.0_um
Species: Homo sapiens
Database: Harmonizome dataset LINCS L1000 CMAP Signatures of Differentially Expressed Genes for Small Molecules
Set type: small molecule perturbation
Association: gene-small molecule associations by differential expression of gene following small molecule perturbation
Measurement: gene expression by L1000 assay

Increased expression (15):
1060P11.3, ADH1B, ALDH1A2, ANO1, DDIT4, FBLN1, IFI44L, LAMA4, MLPH, MTA1, NR2F1, PDAP1, PPIC, SLC1A3, TRIB2

Decreased expression (21):
- ABAT (4-aminobutyrate aminotransferase)
- ACAT2 (acetyl-CoA acetyltransferase 2)
- ALCAM (activated leukocyte cell adhesion molecule)
- CKS2 (CDC28 protein kinase regulatory subunit 2)
- CNIH1 (cornichon family member 1)
- CXCL12 (C-X-C motif chemokine ligand 12)
- EVI2A (ecotropic viral integration site 2A)
- G3BP1 (G3BP stress granule assembly factor 1)
- GALNT3 (polypeptide N-acetylgalactosaminyltransferase 3)
- GCH1 (GTP cyclohydrolase 1)
- HHEX (hematopoietically expressed homeobox)
- IDI1 (isopentenyl-diphosphate delta isomerase 1)
- MACIR (macrophage immunometabolism regulator)
- MSH6 (mutS homolog 6)
- NPY1R (neuropeptide Y receptor Y1)
- PDE10A (phosphodiesterase 10A)
- PPP3CA (protein phosphatase 3 catalytic subunit alpha)
- SC5D (sterol-C5-desaturase)
- SGK1 (serum/glucocorticoid regulated kinase 1)
- TSPYL5 (TSPY like 5)
- TXNDC9 (thioredoxin domain containing 9)
